Organism: Homo sapiens
Source: Enrichr library RNAseq Automatic GEO Signatures Human
Set type: genes differentially expressed between conditions of a GEO RNA-seq study

Up-regulated or higher (250):
ABCA5, ABCG2, ABHD3, ACP7, ADGRV1, AFG3L1P, AGAP4, AGAP5, AGAP6, AGAP9, AHSA2P, AKAP9, ALDH1A3, AMH, AMIGO2, ANKRD1, ANKRD29, ANOS1, ANTXR2, ANXA10, AP000347.2, ARL4A, ATG16L2, ATOH8, ATP2C1,
BMS1P1, BMS1P2, BTBD19, CACNA2D1, CAPRIN2, CATSPER2, CCN3, CCNL1, CCNL2, CD226, CD24, CDCP1, CDK10, CEMIP2, CENATAC, CFAP44, CFH, CLCN4, CLEC2D, CLGN, CMKLR2, CNTNAP3, CNTNAP3B, COL13A1, COL16A1,
COL4A6, COL7A1, CPM, CSAD, CSGALNACT1, CYP4V2, CYTH1, DDX11, DDX12P, DDX55, DHRS3, DKK1, DNER, DOCK5, EDN1, EFEMP1, EGFEM1P, EMP1, ENOSF1, ERCC6, ETV1, ETV4, EZH2, F2RL2, FAM107B,
FAM156A, FAM221A, FAM3C, FAM43A, FGD4, FLRT2, FMNL2, FNBP4, FUT8, FXYD5, FZD8, GABRA5, GABRE, GALNT3, GATA2, GATA6, GBA1LP, GDF15, GNB3, GOLGA2P5, GOLGA8A, GOLGA8B, GPNMB, GPRC5A, GSDMB,
GTF2IP20, HERC2P3, HHIP, HMGA2, HSF4, HTR7, ID1, ID2, ID3, IGFBP1, IL18BP, IL6, ITGA2, ITGA6, KATNAL2, KIAA1549L, KIFC2, KRT15, LAMA3, LAMP2, LAT, LAT2, LENG8, LRP5L, LRP8,
LRRCC1, LTB4R, LY6G5B, MAMDC4, MAPK13, MAPK8IP3, MATCAP1, MCOLN3, MET, MGST1, MRNIP, MSH5, MT-ND1, MT-ND2, MT-ND4, MT-ND4L, MTMR9LP, MTND2P28, MTRNR2L12, NABP1, NBPF15, NEGR1, NEXN, NFKBIZ, NIPAL1,
NKTR, NMT2, NPC1, NPIPB3, NPIPB5, NRG1, NSRP1, NSUN5P1, NT5E, NTN4, ODF2L, OSBPL3, PABPC1L, PAPPA, PCDH9, PDE7B, PDLIM3, PGAP1, PGF, PHKA1, PILRB, PLAGL1, PLAT, PLCXD2, PLEKHM1P1,
PLPP4, PNKP, POLN, POLR2J3, PRDM8, PRKAR2B, PYROXD1, RBM25, RNF207, RP11-206L10.2, RP11-22B23.1, RP11-231C14.4, RP11-384K6.6, RP11-488L18.4, RP11-504P24.3, RPS6KA5, RSRP1, SCN2A, SCN3A, SDHAP1, SEC31B, SEMA3C, SEPTIN7P2, SERPINB2, SERPINE2,
SFI1, SFR1, SHC3, SIM2, SLC11A2, SLC14A1, SLC20A1, SLC25A37, SLC2A11, SLC39A8, SLC7A11, SMG1P7, SPRY4, SRGN, STAG3L5P, STX1A, SYT1, TBC1D3L, TBC1D8, TFPI2, TMEM156, TMEM158, TMEM200A, TNFRSF11A, TNFRSF21,
TOX2, TTLL3, UPK3BL1, VEPH1, WDR90, WWC3, ZBED11, ZCCHC8, ZNF10, ZNF117, ZNF233, ZNF26, ZNF331, ZNF529, ZNF569, ZNF605, ZNF692, ZNF700, ZNF704, ZNF75A, ZNF789, ZNF83, ZNF841, ZNF862, ZP3RP

Down-regulated or lower (250):
IL32, TRAM2, UNC5B, DENND2B, WNT5A, ADORA2A, SMO, GFRA1, PRSS23, DUSP23, CNN1, RNF130, TLX2, LDHA, PDLIM4, LIMS2, ERGIC1, MGLL, MYH10, CITED2, LRIG1, LITAF, PAM, VCAM1, FADS1,
HK2, NIPA2, HNRNPA0, RGMB, KHDRBS3, PKIG, GRIK5, EPAS1, APBB1, KIF20A, GNAO1, SERINC2, TUBA1A, ITGA11, LDHAP3, AGBL5, ITM2C, IFITM3, COL4A1, PGK1, CLIP3, NEURL1B, TNIP1, C1orf198, SLC6A6,
SOX4, MYLK, SEL1L3, NDST1, CSPG4, KCTD15, MN1, TSPAN9, UCP2, TNS1, CLMN, TMEM54, GNAS, DGAT2, ARRB1, ARNT2, COL5A3, NR2F2, DKK3, TNFAIP2, RAB1B, PARVA, PTK7, IGSF3, CA9,
KRT17, KLHL29, LOXL3, BGN, GTF3C5, FIBIN, ZYX, TGIF2, TP53I11, SPSB1, DAB2, MYRF, DAPK1, MARCHF4, TENM2, NREP, AFAP1L1, ANXA6, LY6E, CXXC5, IGFBP4, TNS3, TPST2, TMEM205, SLC6A8,
ALDH1B1, TBC1D9B, CPZ, EGR1, PGM1, ISYNA1, TAGLN, COL1A2, MRAS, PPP1R26, ASIC1, BNIP3, PDLIM1, COL1A1, MYH9, NCK2, ACTG2, SNN, THY1, CTNNA1, PLPPR2, PAX6, PPME1, FADS2, PCDHGC3,
TGFBI, CHRDL1, MYL9, TNNT1, BAHCC1, EIF3F, SYNGR3, MXI1, MXRA8, TXNIP, FSTL1, CALM3, PRR5L, CYFIP1, PLAC8, TSC22D1, FHL1, CCL2, DAAM2, IQSEC1, DNMT3A, FLNA, MAML1, MYO1E, DSP,
NES, MID2, TLE3, AK4, KCTD20, EPB41L1, YBX2, LMOD1, MPP2, DNAAF9, GPR176, FBXO41, UBE2L6, NHSL3, SEZ6L2, SERPINH1, CAVIN1, SLC2A3, OAS3, DENND5A, SNX33, LRP1, IMPDH1, P4HA2, RNF26,
TPT1, SPARC, FARP1, CHRNA6, OAF, CEP250, ITM2B, GAS1, PML, SIX1, EHD4, F3, ZNF469, TLN1, RPL26L1, PDE1C, C1R, AEBP1, SRC, PSMB9, PKM, ADA, PLK2, PEG10, SDC2,
MTSS2, LOXL1, ITPKB, DENND2A, EMILIN1, BOK, ADAMTS10, LGMN, NOTCH3, DDB1, TMEM25, JUN, TMEM132D, PDGFRB, PXDN, COL4A2, CCDC80, RAB11FIP5, CEMIP, BMF, HTRA3, RFTN1, SEPTIN8, TNC, COL8A1,
ADAMTS14, NXN, FOSL2, JPH2, MFGE8, SPOCK1, HMG20A, ICAM1, CD9, DOK1, AGRN, HIVEP3, ILK, CERCAM, DBN1, SNRPN, EFEMP2, ZMIZ1, ADAMTS2, POU4F1, NNMT, DYSF, DPYSL4, AGPAT2, ADM

Set: Cic Atxn1L Normal Astrocytes GSE140471 1
Study: GSE140471
